# CPC008 PC3 24H-BRD-K32827536-10.0

Organism: Homo sapiens
Source: Enrichr library LINCS L1000 Chem Pert
Set type: genes differentially expressed after treatment with a drug or compound
Resource: https://clue.io/

Up-regulated or higher (42):
ABHD2 ACTL8 AICDA AMDHD2 APOC4 ARHGAP28 ASGR2 ATP9A BCAT1 BLNK BLOC1S1 C6orf62 CALM1 CAPRIN1 CASKIN2 CCDC33 CCDC40 CCL5 CEP68 CLN3 CLU CYLD CYP3A43 DDX19A DLK2
EHMT1 EIF6 ENSA EYA2 FAM53B FGA FN1 FXR1 FYN HADHA HEBP1 HLF HLTF IFNA2 KRT31 MIA2 TWF2

Down-regulated or lower (31):
MAPKAP1 TBC1D1 NCR3 PKLR REEP4 RPA1 NPEPL1 CHAC1 PHKA1 SLC27A3 HUS1 KHDRBS3 MTMR7 NBR1 GABPB1 MAP2K2 MEIS3P1 PATJ PPP1R14B MAPKBP1 RBKS YME1L1 LRP3 PGAM1 SEC23A
WSB2 RREB1 MT1G ATP6V0A1 WNT7A PLA2G2E
